Organism: Homo sapiens
Source: Enrichr library RNAseq Automatic GEO Signatures Human
Set type: genes differentially expressed between conditions of a GEO RNA-seq study

Up-regulated or higher (250):
ABR ALAD ANKRD52 ARHGAP1 ARPIN ATG9A ATP13A2 ATXN7L3 C6orf132 CACTIN CAD CAMKK1 CAMTA2 CAPN1 CARM1 CASKIN1 CBX2 CCDC85C CCDC97 CDAN1 CDC42BPG CDC42EP1 CDKN2B CHAF1A CLPTM1
CLSTN1 CNPPD1 COL4A3 COXFA4L2 CUX1 CYB5R3 DAP DBNDD1 DHPS DLX3 DNAAF5 DNAJC11 DOLPP1 DSP DVL2 DVL3 EEF2K EFNA3 EHBP1L1 EPHB4 FAM131A FBXL18 FBXO41 FBXO6 FGD1
FGF11 FHL3 FLNB FOXJ2 FOXN1 FRG1BP GATAD2A GIT1 GJD3 GLTPD2 GOLGA2 GSK3A GTF3C2 GYS1 HES5 HNRNPUL1 HOXA9 HOXC10 HOXC11 HOXC13 HPS4 HSPA2 IGSF8 IMPDH1 IQCE
JUP KATNB1 KCTD13 KCTD15 KHSRP KIF1C KLC2 KLHL25 KLK13 KMT2B KMT5A LDLRAP1 LPAR5 LRP4 LRWD1 LSM14B MAGEE1 MAN1C1 MAP4K2 MAPRE3 MAPT MARK4 MAU2 MBD2 MDC1
MED24 MEF2A MEN1 MFN2 MKNK2 MXD4 MYCBP2 MYO1C NAB2 NCDN NCOR2 NCS1 NDOR1 NECTIN1 NEURL4 NFRKB NGEF NKAIN1 NKIRAS2 NLRX1 NOTCH1 NOTCH3 NXPH4 NYNRIN OLFM2
OSBPL5 OTUD7A P2RX7 PACS1 PAK6 PANK4 PAQR4 PCDHGA10 PCIF1 PEX5 PHF13 PHRF1 PIAS3 PIK3R2 PITPNA PITPNM3 PKM PKP1 PLBD2 PLCB3 POLR2A POLR3E POM121C PORCN POU3F1
PPP1R13L PPP2R2C PPP2R5D PRICKLE3 PRKACA PROSER3 PRSS53 PRXL2B PSMF1 PTBP1 PTPN23 PYGO2 RAB1B RAD23A RARG REPIN1 RGS14 RIC3 RIC8A RP11-864I4.1 RPAP1 RPS6KA4 RXRA SACK1H SCAF4
SCAMP2 SELENON SEMA3F SF3A1 SF3B4 SGSH SH3BP2 SHANK1 SIGMAR1 SIPA1L3 SIRT2 SKI SLC34A1 SLC35A4 SLC38A7 SLC43A1 SLC6A8 SLC6A9 SMPD4 SNX15 SOX21 SS18L1 STK11 STRN4 SUFU
TAF6 TBC1D10A TBC1D29P TBC1D9B TCF7 TESK1 TGFB1 THEM6 TMEM185A TMEM45B TMTC4 TNK1 TNPO2 TOLLIP TP53 TRAF3IP2 TRAF7 TRIM29 TRIM41 TRIM65 TRPM4 TTLL12 TTYH2 UBAP2 UBAP2L
UBE2O UBTF UNC119 UNK UPF1 USP19 VIPR1 VPS26B VPS37C VWC2 WDR5 WDTC1 WIZ XRCC1 ZC3H18 ZDHHC18 ZDHHC8 ZNF213 ZNF436 ZNF512B ZNF525 ZNF526 ZNF646 ZNF696 ZNF785

Down-regulated or lower (250):
A4GALT, AACSP1, ACAA2, ACADVL, ADAMTS15, ADGRL3, ADTRP, AGPAT4, AGR2, AGTR1, AIF1L, AKR1C1, ALCAM, ALDH1A1, ANGPTL1, ANGPTL2, ANGPTL5, ANK2, ANKRD10, ANXA6, APOD, APOLD1, ART4, ATP1B1, ATP6V1B1,
BCAS1, BCL2A1, BICC1, BST2, C1QTNF2, CALB2, CALD1, CAMK2N1, CAPN6, CAPN8, CARD16, CARD18, CCDC69, CCDC80, CCN1, CCN2, CCT8P1, CD14, CD163, CD59, CD79B, CDA, CELF2, CFD, CFH,
CLEC3B, COL1A2, COX4I2, COXFA4L3, CREB5, CTSZ, CYP27A1, DIAPH3, DIRAS3, DOCK11, DPT, DPYSL2, DPYSL3, DRAM1, DRP2, DTNA, DUSP6, ECRG4, ECSCR, ENPP1, EVA1A, EXOG, FAM107A, FAM3D, FBLN1,
FBN1, FBXO32, FGF14, FGFR1, FHOD3, FMOD, FNDC1, FRZB, FST, FSTL1, FXYD1, FZD4, GABARAPL1, GABRA4, GDPD5, GFRA1, GLT8D2, GPC4, GPR183, GPR39, GPX3, GSN, H1-2, HAS2, HBEGF,
HEPH, HEY1, HSD17B11, IGFBP3, IGSF10, IL15, IL17D, IRAK3, IRF8, ITGA9, ITGAM, JCAD, KCNJ15, KCNMB1, KLF2, KLHL30, KRT16, KRT17, KRT17P1, KRT4, KRT6B, LDB2, LDHB, LGALS1, LGR5,
LIPG, LMCD1, LRFN5, LRRC36, LRRC70, LTBP1, MAOB, MEST, MFAP5, MGAT5, MGP, MGST1, MICA, MME, MMP27, MRC1, MS4A6A, MSMO1, MTHFS, NAALADL2, NAV2, NEDD9, NNMT, NOVA1, NPNT,
NXPH3, OGN, OSR1, PCCA, PCOLCE2, PCP4, PDGFD, PDGFRL, PDK4, PEG10, PGRMC1, PI16, PLCL2, PLEKHG4B, PLIN2, PRKG1, PRRX1, PTGFR, RAD51B, RARRES2, RBPMS, RCSD1, REEP1, RERGL, RGCC,
RGMA, RHOJ, RHOU, RNASE6, RNF150, RNF152, RNF207, ROPN1B, RUBCNL, RUNX1, S100A6, S100P, SDC2, SEMA3A, SEMA5A, SEPTIN11, SERP2, SERPINA1, SERPINE2, SEZ6L, SGK1, SLC25A17, SLC25A33, SLC26A2, SLC27A6,
SLC39A11, SLC41A2, SLC7A2, SLC9A2, SLFN13, SLIT2, SMCO4, SOBP, SOCS2, SORBS2, SOX9, SRGAP1, SRGN, SRPRB, SSPN, ST3GAL5, ST8SIA4, STMN1, STRA8, SUSD4, SYTL4, TAGLN, TAMALIN, TBC1D1, TBC1D9,
TBX15, TBX5, TCEAL2, TCEAL7, TFF3, TGFB2, THEMIS2, TIMP1, TIMP3, TM4SF1, TMEM35B, TMEM47, TPM1, TRIL, TSC22D1, TSC22D3, TSPAN6, UBB, UCHL1, VCAM1, VCAN, VMP1, WNT11, XPNPEP2, ZNF385D

Set: Hs Lesional Nonlesional Skin GSE155176 1
Study: GSE155176
